Organism: Homo sapiens
Source: Enrichr library LINCS L1000 Chem Pert Consensus Sigs
Set type: genes differentially expressed after treatment with a drug or compound
Resource: https://maayanlab.cloud/sigcom-lincs/#/Download

Up-regulated or higher (246):
DUSP2, SRSF1, CP, TGFBI, CELSR1, IDH3A, HLA-DPA1, CD151, BIN1, NXN, SLC1A3, REEP1, EXPH5, ALDH1A1, CPSF4, CASD1, ALDH3A1, PDHX, FBN2, LRIG1, RXRA, MED24, GGA1, ACACA, GPR37,
COL4A5, SMTN, C1QTNF3, LGALS8, TRIO, SLC4A2, RHOH, NAA15, HCLS1, ADA, ECI2, VWA1, VSIG4, PLA2G2A, P2RY14, NVL, DEGS1, DMPK, DUSP14, MEOX2, SPARCL1, ARHGEF12, BHMT2, SLIT2, AKAP9,
PAXIP1, GPATCH8, ALOX5AP, NT5DC2, RAMP1, SELENOP, TNC, PGC, PGGHG, RBM48, TDO2, COLEC12, CD14, MRPL9, TCTA, BCHE, WFDC2, EMP1, SLC26A2, TLK2, CLDN4, WASL, TRIB2, DPP4, ELP1,
SLC25A11, CNN3, SLCO2B1, PRMT1, TMEM158, GPR88, TOP2A, C1QB, MEST, SPRY1, COL4A2, ANGPT1, TTN, CCDC86, TCF4, ADGRL3, PTN, PDCD6, MET, TMEM176B, EML3, GSTA4, KRT6A, MCM3, BNIP3,
CHP1, OSBPL10, RHOA, NIPBL, HPGD, KIF5B, ME1, RERE, EIF1AY, PRF1, PI4KA, PLCB3, ADORA2B, PRUNE1, HOXB2, TMEM259, AMDHD2, RTN2, UBE2M, PTP4A3, PMP22, PLA2G7, MEX3D, MCOLN1, ACADVL,
CHRNA1, HPGDS, GRIA2, MMP14, CHST2, GFAP, LAMA4, GALNT7, NEFH, MKNK1, FAM3C, PDZD2, CD164, NES, ENPP2, IL2RB, PLXDC1, TGM2, C3, BRIX1, MS4A6A, USP18, PTGES2, CA3, IRF8,
RAD23B, HMG20B, CPM, SOX11, SERPINB3, SLC25A1, ATF7IP, NNT, SFTPB, COPB2, CREB1, CWH43, IFITM2, AP5M1, KRT16, HLA-DQA1, CAMK1, EZH2, FCER2, F13A1, ZNF22, B4GALT3, CD81, MAPK1, ENO2,
MLPH, KDM5D, PAGE4, FASN, SPON1, ALDH3A2, ATP6V0E2, TMPRSS2, PPIC, FIS1, SLC16A1, KANK2, PACSIN2, CHI3L1, C1QA, SCGB1A1, PPP4R3A, HSPB6, C1S, CXCL13, PSMD3, GSAP, AR, PPP5C, SETBP1,
MYBPC1, MICAL3, DENND4B, COL3A1, LTF, CAP2, FCER1A, SSX1, NAPA, SERPINB4, SHROOM2, EMX2, CA12, A2M, DGCR2, MTRR, SERPINF1, TLN1, TRAPPC3, SPON2, SDHAF3, CD320, LIMA1, CD163, YBX3,
PTPRZ1, GZMA, IFITM3, GCLC, VPS45, CXCL9, PRAME, CNPY3, COG5, ELOVL5, CANT1, RTN1, ZNF146, SNRNP70, KIF20A, DROSHA, FZD2, STAP1, HSPA2, TSPAN9, CDK19

Down-regulated or lower (244):
CPT1A, NUP93, THBS2, TMT1A, CRIP1, PRSS3, PEG3, CSGALNACT2, CPE, PDIA3, DKK1, ZNF423, CEBPB, GCH1, PGAM1, POLR2K, ZNF652, MFAP3L, QPRT, GRAMD1C, ANXA5, PRPS2, TBPL1, EIF5A, NUDT9,
GCA, ACVR1, NEBL, ANXA6, HERC5, SORL1, AHCY, CDKN1B, CXCL8, CHST15, HTRA1, CX3CL1, SURF1, CDKN1A, DEFB1, NPY1R, COLEC11, CYBA, OLFM4, TPBG, PAH, SIRPA, SLCO3A1, THBD, NPTX2,
HSPH1, ZNF721, MRPL18, TFPI, TENT5A, TMBIM6, MKNK2, UBQLN2, CCNG1, TGFA, NUP58, VPS35, VCAN, PEBP1, CLEC11A, PLLP, MT1H, THBS1, DDB2, MARCKS, ISG15, STXBP2, PFKFB3, C7, PROM1,
RASA4, MT2A, FRZB, CXCL14, FERMT1, ID1, RPS26, PAPSS2, ATP6V0B, DAXX, ERP44, SDC1, MT1F, BAMBI, WBP1L, RIPK2, CLDN10, CDH1, LRRFIP1, BMP6, CBR3, UBE2E3, PHLDA1, HBB, NET1,
CAB39, SAT1, ALCAM, KLF2, CDCA4, RNF128, BEX1, AREG, NT5E, ATP8B1, BRCA1, CLU, ACTA2, FGF13, FAM222B, FGFR3, SPARC, RAB29, AZIN1, ACKR3, ATRAID, TSPYL5, S100P, SPINK1, ARL6IP1,
IFI6, PRKACB, RRAGD, UGT2B28, PHF20, MT1G, GPX2, CRABP1, HOMER1, IFI27, LSM5, CIRBP, BGN, PCNP, PIP4K2C, DOK5, TFPI2, CPNE1, RAP1GAP2, KRT19, ECM1, TMEM47, PLPBP, CRYZ, MT1HL1,
FZD6, DDX21, HAT1, ALG5, GREM1, MYH11, IGFBP5, BST1, DLK1, XRCC5, SKAP2, RPS27L, LYZ, ADGRG6, PPP1R16B, TNFRSF11B, KCNJ16, MT1X, EPCAM, PADI2, ADAT1, NPDC1, KYNU, GNG5, PPIF,
KRT23, CBFB, SERPINA6, NGRN, LMO2, MPO, ALDOA, ENPP1, SH3YL1, CLC, ATIC, IFIT5, ISYNA1, DUSP3, ADD3, ALB, TOB1, GNG11, BMP2, ELF1, LY75, CXCL12, MYBL1, DKK3, GSTM3,
SP100, NTRK2, TOMM34, MT1E, PDCD4, MAP1LC3B, CRISPLD2, NFU1, DEFA4, RGS4, SLC35E3, COL14A1, CFD, ANXA1, CD200, ICAM2, MGP, PELI1, DIAPH2, G3BP2, SERPINA1, LEFTY1, CLINT1, SGCE, PPP2R3C,
CEACAM6, ATF3, CCNH, CYCS, ELANE, CIB1, MAL, DNAJB4, APOH, CEACAM5, ADIRF, JPT1, G0S2, CEP57, TCF7, PSCA, FBP1, CRISP3, STAR

Set: Tetrahydrouridine
